CPC006 HT29 6H-BRD-K57080016-80.0
Homo sapiens, Enrichr library LINCS L1000 Chem Pert

Set type: genes differentially expressed after treatment with a drug or compound
Resource: https://clue.io/

Up-regulated or higher (65):
ABCB1 ADAP1 ADGRG1 ADH5 AKT3 ANXA2P1 APOC4 ASGR2 C6orf62 CALCRL CAPN10 CBLL1 CCL22 CCNA2 CCNL2 CCT6A CD86 CHKB CLEC4A CRH CUL5 CYP1A2 DACT1 DCAF11 DDB2
DENR DHRS12 DMRT1 DST DYNC1LI2 EBP EDA ERG28 ETV2 FABP6 FAM163A FBRS FGF21 FOXM1 FZD9 GFPT1 GNAI3 GPER1 GTF2H3 HCCS HIGD1B HS2ST1 HSPH1 ICAM3 IGHM
LINC03124 MBNL2 MELK MPC2 MSX1 MYDGF NOSIP NR1H2 NR2C2 PMS2P1 POLD4 POLG2 PTK2B TBL1X TRIM13

Down-regulated or lower (138):
GNA11, CCN2, ACTG1, ALX3, ARF1, GART, ARHGAP25, DDIT4, EIF6, CNTRL, AIF1, ITCH, BBIP1, GTF3C2, GTSE1, HGFAC, FXYD7, GAD1, GGA2, STAT1, GMCL1, ATP2C1, NIPSNAP1, RFX5, NRAS,
CCR9, GPATCH1, YKT6, ATP11A, CTBP2, AGFG2, EED, CLPTM1, FASLG, AKR1B1, CHMP6, MRPL19, ANXA11, RXYLT1, CRIM1, NOS3, FAM153A, PPP1CA, HDAC6, BCLAF1, APEH, PRAF2, EIF2B3, PSMG1, EIF4E2,
DCAF8, HS3ST1, DYNC1I1, SH3BP5, LINC01565, ABCA6, FHL1, CD163, URI1, HLA-DRA, AIP, DHRS9, CDC40, TRMT13, ARHGAP35, CSRP2, CACNG4, CA4, TNIP1, RUVBL1, MSH6, RAB11FIP2, COBLL1, GBP1, NPR2,
DOC2B, H3C12, BHLHE40, AMACR, FBXO9, JPT2, GABRE, HS6ST1, APOC2, GABRQ, GEMIN2, CTTN, BAHCC1, FUBP3, GRM2, TCERG1, AGFG1, FKBP4, STK38, FOXO1, SMNDC1, DIP2C, CA5B, LINC00652, KPNA6,
ASMT, ABCA5, CCPG1, CCDC93, HBB, ITGB3, ABLIM1, DPP6, NIPSNAP2, DDX6, EFHC1, CEP290, NPR1, FTCD, COLGALT2, CARMIL1, LDAH, NALF1, AURKA, EDA, HLA-DMA, AKAP1, FAM149B1, NPC1, CACNG5,
HTATSF1, CNPY2, DRC4, DTNB, ABHD2, CHMP1B, SESN1, AHNAK, CSH1, HINT1, HNRNPAB, FOLR1, PGGT1B
